Experiment: HNF1A OE HUMAN GSE3308 CREEDSID GENE 279 DOWN
Species: Homo sapiens
Database: ChEA3 benchmark signatures
Content: genes that go down after a single transcription factor is knocked out, knocked down or overexpressed (GEO study)

Genes (339):
AARS1, ACTR3, ADAMTS1, AKR1B1, ANP32B, AP3S1, APIP, ARL2, ARMCX6, ARPC1A, ARPP19, ASNS, ATP5F1A, ATP5F1E, ATP5MF, ATP6V1F, ATRAID, B2M, BEX1, BIRC5, BLMH, BLOC1S5, BMI1, BTBD1, C1QBP,
CALM2, CAMK2N1, CAMLG, CAP1, CAPZA2, CBFB, CCNC, CCNI, CCT3, CCT5, CCT7, CD63, CDK2AP1, CDKN1A, CFL1, CHCHD2, CHSY1, CKS1B, CKS2, CMC2, CNIH1, CNIH4, COA3, COPS6, COX5A,
COX7A2L, COX7B, COX7C, CSTB, CTPS1, CYCS, DCTPP1, DDAH1, DDIT4, DDX21, DDX39B, DEGS1, DPYSL2, DRG1, DSTN, DTL, DUSP1, DYNLT1, ECHS1, EEF1A1P9, EFNB2, EIF3B, EIF3E, EIF3G, EIF3K,
EIF4A3, EIF4H, ENO1, FAM216A, FBL, FDFT1, FHL1, FOLR1, FOXC1, FOXD1, FOXF2, FTL, FXYD5, GABARAP, GABARAPL2, GADD45A, GCH1, GEMIN6, GINS2, GLRX2, GMPS, GOLPH3, GPBP1L1, GPI, GPX1,
GPX4, GSPT1, GTF2A2, GYG1, H2AC19, H2AC25, H4C3, HDAC2, HIGD1A, HMGA2, HMGN3, HNRNPA1, HNRNPAB, HNRNPC, HNRNPF, HNRNPK, HNRNPM, HOXA5, HOXA9, HOXC6, HPRT1, HSD17B10, HSP90AA1, HSP90AB1, HSPA1B,
HSPH1, HYOU1, ID4, IER2, IER5, IMP3, INSIG1, IRAK1, ITGAE, KCMF1, KCTD12, KDM1A, KIF20A, KLHL21, KRT18, KRT19, LAMTOR5, LAPTM4B, LDHA, LDHB, LRRC59, LSM14A, LSM7, LSM8, LTA4H,
LYPLA1, MAGOH, MED17, MIR1244-3, MLLT11, MRPL15, MRPL23, MRPL35, MRPL42, MRPS15, MRPS17, MRPS27, MRPS33, MRPS34, MRTO4, MTCH1, MTHFD1, MYH10, NDRG1, NDUFB3, NDUFC1, NDUFC2, NEDD8, NETO2, NHP2,
NME1, NME1-NME2, NME4, NPTX2, OAZ1, ODC1, OXCT1, PABPC1, PABPC3, PARG, PARP1, PCNA, PDLIM1, PEBP1, PERP, PFDN1, PFDN4, PFN2, PGAM1, PITPNB, PMAIP1, PNO1, POLR2F, POLR2G, POLR3K,
POMP, PPP2CB, PRDX3, PRDX6, PRMT1, PRSS23, PSMA3, PSMA6, PSMA7, PSMB2, PSMB3, PSMB5, PSMB7, PSMC5, PSMD11, PSMD6, PSMD8, PSMF1, PTDSS1, PTGES3, PTMA, PTTG1, PUF60, RABAC1, RACGAP1,
RAE1, RAN, RAP2C, RBM15, RBM4, RBMX, REXO2, RFC4, RHOA, RLIM, RNASEH2A, RNF138, RPA2, RPF1, RPL10, RPL21, RPL23A, RPL24, RPL26, RPL27, RPL29, RPL3, RPL30, RPL32, RPL37,
RPL4, RPL41, RPLP1, RPN1, RPN2, RPRM, RPS12, RPS13, RPS14, RPS2, RPS20, RPS24, RPS27A, RPS27L, RPS28, RPS29, RPS3A, RPS4X, RPS5, RPS6, RPS7, RPS8, RPS9, RRM2, RRP1B,
RRS1, RTN4, SAE1, SAT1, SCML1, SCP2, SERBP1, SLC25A5, SLC30A1, SLC35B1, SNRNP40, SNRPD3, SNRPE, SNRPG, SOD1, SPCS3, SRP19, SRP9, SRPRA, SRSF2, ST13, STARD7, STT3A, SUMO2, SUMO4,
SUPV3L1, TAGLN2, TARDBP, TBCA, TBPL1, TCEA1, TCEAL9, TFAM, TFDP1, TIMM13, TM9SF2, TMEM59, TOR3A, TPBG, TRAP1, TRIB1, TRMT5, TUBA1A, TUBA1B, TUBB, TUBB2B, TYMS, UBB, UQCR10, UQCR11,
UQCRFS1, UQCRH, UQCRQ, VBP1, VDAC2, VPS26A, VPS51, XPO1, YBX1, YBX3, YTHDF2, YWHAE, ZNF706, ZNHIT1
